# CPC006 VCAP 6H-ag-014699 (pf-01367338)-10.0

Organism: Homo sapiens
Source: Enrichr library LINCS L1000 Chem Pert
Set type: genes differentially expressed after treatment with a drug or compound
Resource: https://clue.io/

Up-regulated or higher (29):
HLA-DRA, PLEKHH3, EID1, BTF3P11, NPM1, DTNB, ATP2B2, APMAP, ZNF821, PTPRK, NABP2, BRD3OS, DPM3, CD164, CASC3, STAMBP, CMPK1, XBP1, EPAS1, HTR2C, ENPP1, NPHP4, ZNF362, NPM3, KCNJ12,
C6orf62, PWP1, CFAP68, NRAS

Down-regulated or lower (33):
ADM AKT3 ALOX5AP ANO10 ARHGAP25 ARL3 ATF4 ATP6V0A1 ATXN7L1 BABAM2 C5 CALCRL CAPN9 CCHCR1 CCL18 CEP85 CEP97 DBP DNAH3 EIF3M EPHB1 ERG28 FBXW4P1 FGFR1 HLF
HUS1 IL1B IL21R NTRK2 PTGES RETREG2 SATB1 TNFRSF11B
